LJP005 PC3 24H-BYL719-10
Homo sapiens, Enrichr library LINCS L1000 Chem Pert

Set type: genes differentially expressed after treatment with a drug or compound
Resource: https://clue.io/

Up-regulated or higher (45):
- IGFBP2 (insulin like growth factor binding protein 2)
- PGC (progastricsin)
- SLC5A6 (solute carrier family 5 member 6)
- CD36 (CD36 molecule (CD36 blood group))
- ENC1 (ectodermal-neural cortex 1)
- LPL (lipoprotein lipase)
- SERPINB2 (serpin family B member 2)
- GSAP (gamma-secretase activating protein)
- COLEC12 (collectin subfamily member 12)
- GSTM2 (glutathione S-transferase mu 2)
- MLPH (melanophilin)
- TIMP3 (TIMP metallopeptidase inhibitor 3)
- PI3 (peptidase inhibitor 3)
- ALDH1A3 (aldehyde dehydrogenase 1 family member A3)
- DHRS3 (dehydrogenase/reductase 3)
- SELENOP (selenoprotein P)
- STAT3 (signal transducer and activator of transcription 3)
- PODXL (podocalyxin like)
- OXTR (oxytocin receptor)
- B4GALT1 (beta-1,4-galactosyltransferase 1)
- RBM47 (RNA binding motif protein 47)
- AGR2 (anterior gradient 2, protein disulphide isomerase family member)
- PRSS23 (serine protease 23)
- SLC1A3 (solute carrier family 1 member 3)
- FOXO4 (forkhead box O4)
- IFITM2 (interferon induced transmembrane protein 2)
- FEZ2 (fasciculation and elongation protein zeta 2)
- MARCKS (myristoylated alanine rich protein kinase C substrate)
- CTSH (cathepsin H)
- IRS2 (insulin receptor substrate 2)
- PDLIM5 (PDZ and LIM domain 5)
- KLK11 (kallikrein related peptidase 11)
- RHOB (ras homolog family member B)
- FXYD3 (FXYD domain containing ion transport regulator 3)
- GSTA4 (glutathione S-transferase alpha 4)
- CTSG (cathepsin G)
- EFNA1 (ephrin A1)
- CDC42 (cell division cycle 42)
- ALG8 (ALG8 alpha-1,3-glucosyltransferase)
- SLC11A2 (solute carrier family 11 member 2)
- ST3GAL5 (ST3 beta-galactoside alpha-2,3-sialyltransferase 5)
- ALDH3A2 (aldehyde dehydrogenase 3 family member A2)
- TM4SF1 (transmembrane 4 L six family member 1)
- TSPAN13 (tetraspanin 13)
- TNFRSF21 (TNF receptor superfamily member 21)

Down-regulated or lower (57):
- MYBL1 (MYB proto-oncogene like 1)
- ADM (adrenomedullin)
- MMP12 (matrix metallopeptidase 12)
- CXCL8 (C-X-C motif chemokine ligand 8)
- LEF1 (lymphoid enhancer binding factor 1)
- IGFBP5 (insulin like growth factor binding protein 5)
- CSRP2 (cysteine and glycine rich protein 2)
- DHRS2 (dehydrogenase/reductase 2)
- USP6NL (USP6 N-terminal like)
- FAS (Fas cell surface death receptor)
- TUBB6 (tubulin beta 6 class V)
- TNC (tenascin C)
- NTRK2 (neurotrophic receptor tyrosine kinase 2)
- CCP110 (centriolar coiled-coil protein 110)
- INSIG1 (insulin induced gene 1)
- SLC31A2 (solute carrier family 31 member 2)
- C7 (complement C7)
- PLAGL1 (PLAG1 like zinc finger 1)
- SDC2 (syndecan 2)
- OSBPL8 (oxysterol binding protein like 8)
- WNT5A (Wnt family member 5A)
- MAB21L2 (mab-21 like 2)
- SLC1A4 (solute carrier family 1 member 4)
- KCNJ16 (potassium inwardly rectifying channel subfamily J member 16)
- MATN2 (matrilin 2)
- P2RX5 (purinergic receptor P2X 5)
- TGFBI (transforming growth factor beta induced)
- FGFR1 (fibroblast growth factor receptor 1)
- HOXC6 (homeobox C6)
- MMP1 (matrix metallopeptidase 1)
- VCAN (versican)
- CD44 (CD44 molecule (IN blood group))
- FGL2 (fibrinogen like 2)
- GLIPR1 (GLI pathogenesis related 1)
- H4C3 (H4 clustered histone 3)
- COL14A1 (collagen type XIV alpha 1 chain)
- ACOT9 (acyl-CoA thioesterase 9)
- ENPP1 (ectonucleotide pyrophosphatase/phosphodiesterase 1)
- GREM1 (gremlin 1, DAN family BMP antagonist)
- MMP3 (matrix metallopeptidase 3)
- MGP (matrix Gla protein)
- BICC1 (BicC family RNA binding protein 1)
- CXCL12 (C-X-C motif chemokine ligand 12)
- MAN1A1 (mannosidase alpha class 1A member 1)
- PTGER4 (prostaglandin E receptor 4)
- PFKP (phosphofructokinase, platelet)
- SERPINA1 (serpin family A member 1)
- ARMCX1 (armadillo repeat containing X-linked 1)
- HAPLN1 (hyaluronan and proteoglycan link protein 1)
- RNF128 (ring finger protein 128)
- DDIT4 (DNA damage inducible transcript 4)
- GULP1 (GULP PTB domain containing engulfment adaptor 1)
- MAL (mal, T cell differentiation protein (MAL blood group))
- TMEM47 (transmembrane protein 47)
- MTDH (metadherin)
- NEFL (neurofilament light chain)
- CH25H (cholesterol 25-hydroxylase)
